Set: Fluconazole-394 mg/kg in Corn Oil-Rat-Liver-3d
Species: Rattus norvegicus
Database: Enrichr library DrugMatrix
Set type: genes differentially expressed in rat or human cells and tissues after a compound
Resource: https://ntp.niehs.nih.gov/drugmatrix/

Up-regulated or higher (300):
A2m, Aadat, Abcb11, Acads, Acadvl, Acp2, Adtrp, Auh, Agt, Ak2, Ak3, Akr1a1, Akr1d1, Alas1, Apoa1, Arf4, Arg1, As3mt, Asic3, Atp5f1a, Atp5mc1, Atp5mc3, Atp5pb, Atp5po, Atp6ap2,
Bet1, Bkgd, Bri3, Bsg, Bzw1, C13h1orf115, C1qbp, C5h1orf50, C8b, Ccdc47, Cd302, Cd3d, Cdo1, Cfi, Chpt1, Churc1, Ciapin1, Cidea, Cideb, Cisd1, Clps, Cmpk1, Copa, Copb2, Cpa1,
Cpt1a, Creg1, Ctsh, Ctsl, Cuta, Cxcl1, Cyb5a, Cycs, Cyp1a2, Cyp2c11, Cyp2c6, Cyp3a18, Cyp3a23-3a1, Derl1, Uox, Dpys, Dynll1, Eci3, Eef1g, Eef2, Eif2s1, Eif2s2, Eif3h, Eif4ebp1, ELA2,
Emc3, Etf1, F5, Fam98a, Fbp1, Fgb, Fkbp11, Fmo3, Ftcd, Fth1, Gabarap, Gamt, Gars1, Gc, Gdi2, Glyatl2, Gne, Gnmt, Gnpnat1, Gsta2, Guk1, Gys2, Haao, Hacl1, Hadh,
Havcr1, Herpud1, Hnrnpk, Hp, Hsbp1, Hsd17b2, HSD3B, Hspa8, Ifit1, Ifit3, Il6r, Ipo7, Irak1, Irf7, Irf9, Isyna1, Itih3, Itpa, Jade1, Jagn1, Kcna2, Kdelr2, Klkb1, Lamp1, Lamp2,
Lgals3bp, LOC679725, Manf, Mat1a, Mcee, Mfsd2a, Mgat2, Mgst1, Micos10, Mrfap1, Mrnip, Mrpl11, Mrpl17, Mrpl43, Mrpl53, Mst1, Mtarc2, Mtch2, Mtss1, Myd88, Naxd, Ndufa10l1, Ndufa3, Ndufa5, Ndufb11,
Ndufb5, Ndufb7, Ndufb8, Ndufs2, Ndufv2, Nherf1, Nme1, Nme2, Nnt, Npm1, Npy1r, Nrbp2, Nsa2, Nudt21, Nupr1, Oas1k, Oasl, Orm1, Osbpl9, P4hb, Pacc1, Park7, Parp9, Pbld1, Pdia3,
Perp, Pfdn2, Pfkfb1, Pgam1, Pla2g1b, Plau, Pnpla2, Pnpt1, Pold4, Pon1, Ppcs, Ppp2r1b, Prkar2a, Psma2, Psma6, Psmb2, Psmb3, Psmb7, Psmc1, Rab29, Rab5if, Rab6a, Rbm25l1, Rbm8a, Reep6,
Retreg1, Retsat, RGD1561181, Rnasek, Rnf10, Rnf7, Rpl10a, Rpl18, Rpl21, Rpl23, Rpl39, Rpl6, Rps10, Rps11, Rps19, Rps20, Rps3a, Rps5, Rps6, Rps8, Rpsa, Rrp7a, Rsad2, Samd9, Sar1b,
Sdc2, Sdcbp, Sds, Sec11a, Sec11c, Sec23b, Selenof, Selenow, Sephs2, Serp1, Serpina3m, Serpina3n, Serping1, Shfl, Slc25a10, Slc37a4, Slc40a1, Slco2b1, Smim14, Spcs3, Srek1ip1, Srm, Ssna1, Ssr2, Ssr3,
Stap2, Stard10, Stat2, Stat3, Sub1, Sult1a1, Sult1b1, SULT1C1, Sycn, Tacr1, Timm17a, Timm23, Timm8a1, Tm4sf4, Tm9sf2, Tmed2, Tmed9, Tmem147, Tmem205, Tmem248, Tmem50a, Tmt1a, Tnfrsf9, Tprg1l, Tpsb2,
Tram1, Tsku, Tusc3, Ube2b, Ubqln1, Ubr7, Ugp2, UGT1A6, Ugt2b15, Uqcrc2, Uqcrh, Urah, Usp18, Vdac3, Vkorc1, Vmp1, Vps51, Vrk3, Vtn, Wbp1l, Xirp1, Xylb, Yars1, Yipf5, Ywhah

Down-regulated or lower (300):
Abca8a Abcb6 Abcc6 Abi1 Acaa1b Acaa2 Acadm Acat1 Acly Acox1 Acsl1 Acsl3 Acss2 Acta2 Adh1c Adipor2 Adora3 Agl Akr7a3 Alad Alb Alcam Aldh3a2 Aldh6a1 Anapc11
Ang Ankrd13c Anpep Apcs Apoa2 Apoa5 Apoc1 Apoe Arap1 Arhgef19 Atf3 Atp1b1 Avpr1a Azgp1 Baat Babam2 Bmal1 Btg2 C1qc C2 C3 C4bpb C5l1 C9 Ca3
Carhsp1 Cavin3 Cbs Ccl6 Cd74 Cdc50a Cdh1 Cdk1 Cept1 Ces1c Ces1e CES5 Chka Clpx Cmbl Comt Coq9 Cox5a Cox7b Cp Cpb2 Crat Crem Csad Csrp1
Cth Ctsc Ctsf Cxcl12 Cxxc5 Cyp2a2 Cyp2c22 Cyp2e1 Cyp4f6 Cyp51 Dab2ip Ddc Decr1 Dhtkd1 Dram2 Dynlt3 Ebp Echdc1 Eef1b2 Ehhadh Ei24 Eif5 Enpp3 Ephx2 Fabp1
Fabp7 Fads1 Fads2 Fcna Fdft1 Fetub Flna Fos G0s2 Gbe1 Gck Gckr Gclc Gclm Gjb1 Glod5 Glul Grhpr Gstm1 Gsta3 Gstt3 Gucy1b2 H1f0 Hacd2 Hal Hao2
Hebp1 Hhex Hmga2 Hmgcs1 Hnrnpm Hpn Hrg Hspa5 Htra1 Ibsp Id2 Idi1 Ier2 Il33 Immt Inpp5d Insig2 Itih4 Pnp Kmo Lamtor1 Ldha Ldhal1 Lhpp Lipc
Litaf LOC100125365 LOC120101643 LOC302085 Lypla1 Mag Maob Map2k5 Mbl1 Mdh2 Me1 Mgat4b Mpc1 Mpnd Mpst Mrpl16 Mrps23 Msmo1 Msrb1 Mvd Myh9 Ndufb10 Nfe2l2 Nipsnap3a Nlgn2
Notch2 Npc2 Nr1h3 Nrep Nsdhl Nt5e Nubp1 Osgin1 Pabir1 Pah Papss2 Pck1 Pdcd2 Pdia5 Pecr Pfdn5 Pgk1 Pgrmc1 Pgrmc2 Phb2 Phlda3 Pigr Pkdcc Pklr Plaat3
Plg Plk2 Plpp3 Pmpca Pmvk Pnrc1 Popdc2 Ppa1 Ppdpf Ppp1r3c Prdx1 Prlr Prodh2 Prph Psmb10 Psmb4 Psmd13 Psmd2 Psme1 Pts Rab38 Ran Rarres2 Rbp1 Rdh5
RGD1564906 RGD1565157 Rida Rnase4 Rnaset2 Rnf128 Rpl12 Rpl35a Rps15 RT1-Da S100a16 Samm50 Sc5d Sccpdh Selenbp1 Selenop Serf2 Serpina10 Serpina3c Serpind1 Sert1 Sigmar1 Slc10a1 Slc16a1 Slc19a2
Slc22a1 Slc22a18 Slc22a7 Slc25a25 Slc25a30 Slc34a2 Slc6a13 Slc7a9 Slpi Smad5 Smagp Smpd1 Snrnp25 Sod1 Spp2 Srd5a1 Srsf5 Stac3 Steap3 Stmn1 Stmp1 Sult1e1 Sult2a1 Sumo3 Tars1
Tbce Tent2 Tfrc Timm13 Tle5 Tmem176a Tmem256 Tmem53 Tpt1 Trap1 Tsc22d1 Tst Ttn Tubb4b Tyrobp Upb1 Uqcc2 Vegfa Wbp2 Wfdc2 Yipf1 Zfp36 Zfp36l1 Znrf1
